Gene list: Urapidil
Species: Homo sapiens
Database: Enrichr library LINCS L1000 Chem Pert Consensus Sigs
Set type: genes differentially expressed after treatment with a drug or compound
Resource: https://maayanlab.cloud/sigcom-lincs/#/Download

Up-regulated or higher (246):
A2M ABCG1 ABLIM3 ADGRE5 ADI1 AK4 ALOX5 AMPD3 ANOS1 ANP32A AP5M1 APOBEC3B AQP4 ASPM ATAD2 AUTS2 BOP1 BTBD3 C1QA C1QB C2CD5 C3 CANX CAPG CASD1
CCNA2 CCNE2 CCR1 CD14 CD320 CD36 CDC45 CDC7 CDCA4 CDH3 CDK1 CDKN2A CHI3L2 CHN1 CHST2 CLIC3 CNN3 COL1A2 COL3A1 COL6A3 COXFA4L2 CRH CRKL CSE1L CXCL9
CYBB CYP4B1 DACH1 DENR DICER1 DIO2 DLG1 DLGAP5 DPYD DTL DUSP1 ECT2 EDEM3 EGFL6 EGLN3 EIF2S3 ENO1 ENO2 EPHB2 EXPH5 EZH2 FBL FCN3 FEN1 FGL2
FILIP1L FIS1 FKBP10 FMOD FRY FZD10 FZD2 GALNT12 GALNT6 GBP1 GDI2 GINS1 GINS2 GNAS GPRC5A GRIA2 GSTT1 GTF2I HK2 HLA-DPA1 HLTF HNRNPA3 HNRNPR HSPA8 IDO1
IFI30 IFRD2 IL17RA INHBB INPP5A IRF8 KCNK3 KIF14 KIF15 KIF18B KIF20A KRT10 KRT17 KRT18 KRT23 L1CAM LGR5 LIMCH1 LMNB1 LRIG1 LYPD3 MAP3K5 MB MCM2 MCM3
MCM4 MCM5 MCM6 MECOM MNDA MPZL2 MS4A6A MTHFD1 MYLK NEBL NEFH NETO2 NGRN NME1 NR2F1 NREP NRXN3 NUP37 NUP85 NXT1 PACSIN3 PAICS PARVB PCLAF PCLO
PCNA PDAP1 PDLIM3 PEA15 PGK1 PIP PITX1 PKIA PLBD1 POLE2 PPOX PRC1 PRDX2 PRIM1 PRKAG2 PRKDC PRL PRMT1 PSRC1 PURA PVALB RAB14 RACGAP1 RAD23B RAMP3
RAN RANBP1 RCAN2 REEP1 RELN RGCC RHOBTB3 RNASE6 RNASEH2A RRM1 RRM2 RRS1 RTN1 S100A2 SDC2 SERBP1 SERPINA1 SET SFN SFTPA2 SFTPB SFTPD SH3GLB2 SIDT1 SLC17A6
SLC22A4 SLC2A1 SLIT2 SLN SMC1A SNRPB SNRPG SNX5 SPARCL1 SRD5A1 SRSF1 STAP1 STEAP3 TACSTD2 TAGLN TAL1 TBXA2R TCF4 TCIM TFR2 TGFBI TGM2 TIMM9 TJP2 TLR4
TMEM45A TMPO TNC TNNC1 TOP2A TPI1 TRA2B TRAPPC3 TRIM29 TRIP13 TRIP6 TSPAN7 TTK TUBB TUBG1 UBE2N UCP2 UNG USP7 ZIC1 ZWINT

Down-regulated or lower (247):
HERC5 MT1E NPC1 AOX1 ZNF586 CDKN1A VAT1 PRSS3 FKBP9 PDZK1 ELANE GLUD1 BMP6 STEAP1 MAPKBP1 SQOR MAFF HSD17B12 LRRFIP1 SFXN3 KDM5D SPATA20 NUDT11 NR3C1 UPP1
IDE HOXD1 CRIP1 FCHO1 COQ8A SERPINB1 ANK3 FAM117A KLF2 SPP1 COMP GNAL CEACAM6 ANPEP MT1M ZFP36L2 TYRP1 MAGEA3 UGT2B15 IRS1 MAP1LC3B UCHL1 ISYNA1 ANXA10 AMDHD2
GLA GSTP1 ICAM2 TACC1 GAS1 CLU HSD17B11 VTCN1 TM4SF20 NPAS2 PENK CTSA ABHD4 PLAU PDZK1IP1 GNG11 CYP27B1 SPINK2 ADIRF ANXA1 TGFA HERC6 BICC1 SLC67A1 PLAAT3
USP9Y DDX3Y CILP PSAT1 GEM ALDH1A3 SGCE NR0B1 MOK RPS4Y1 JAG1 CLC SGK1 APOD MT1H ATP10B PTX3 SFRP4 CYP3A5 GPR137B MT1HL1 RBP4 TIPARP PECR AKAP12
CIAO3 CCN1 LGR4 TOB1 PROM1 NYNRIN ADAM8 PIR GATA6 SERPINE2 NPY1R THAP11 LPIN1 TM4SF4 LY75 CPT1A ANKRD11 LRRFIP2 RAMP1 VNN1 OPTN TFF2 ARMCX1 MCOLN1 CXCL6
FST SLC25A14 GCNT3 MT1F HTATIP2 TGFBR3 SEL1L3 MPDZ MYO5A IARS2 ANXA13 GPX7 RAB29 ALDH2 RADX AZU1 AIDA QPCT KLF6 DOCK4 DAPK1 KLK7 DEFA4 MT1X PDGFRA
GSPT2 CXCL5 NT5E SFRP1 ADAMTS1 MAMLD1 MXRA5 MT2A ZSCAN18 CAPN2 ADD3 SLC39A14 INSR NPTX2 CHAC1 CCR7 LCN2 CCN2 CXCL3 FEZ1 IFI27 TSPAN8 ADO IFIT1 CXCL8
ORM1 COL11A1 ADGRG6 DOK5 CREM SELE HOXC6 OLFM4 TNFAIP3 CXCL12 GULP1 DKK1 IDS AEBP1 CLEC11A KIAA0753 CD52 SERPINA5 TSNAX MT1G SQSTM1 IGFBP6 BHLHE41 CTH HNMT
IL1R1 F2RL1 GSTM3 BIRC3 NAT1 ISG20 VCAM1 TNFRSF10B LRRC15 PIPOX SWAP70 CLDN10 CCL20 FGB GNAI1 SLC1A1 CXCL1 IFI6 KLK10 TFPI2 HMOX1 ATF3 CASP10 IPO13 KLK11
RNF144A GLDC CAST EAF2 BSCL2 IER3 PMAIP1 KDSR EIF1AY GPX3 USP25 ACAT2 MICALL2 RAB11FIP1 SLC30A1 CYP1B1 CXCL2 ABLIM1 SNAP23 AXL RNF128 TFPI
